# Kap1 Treg Function Proliferation GSE105128 1

Organism: Mus musculus
Source: Enrichr library RNAseq Automatic GEO Signatures Mouse
Set type: genes differentially expressed between conditions of a GEO RNA-seq study

Up-regulated or higher (250):
Chst2 Gimap3 Aspm Ccdc61 AW011738 mt-Nd4 Rrm2 Matn2 Myo1f Bbc3 Itgb1 Adgre5 Ttn Top2a Dpp7 Maf Myo1e Heatr5a Rab3ip Pdzk1ip1 Ext1 Plcl1 Reps1 Osgin1 Racgap1
Bcam Cltb Zfp296 Ptprs Gm13237 Chaf1a Gpr15 Pabpc1 Cit Plcb4 Kif13a Kif11 Eea1 Mki67 Nynrin Zcchc2 Ppfibp1 Kif23 Alcam Cdca8 Rgs16 Arhgef12 Ntn1 Nav2 Ntng2
Prrt2 Rps9 Ceacam-ps1 Npas4 Cmtm3 Gpr183 Luzp1 Ifi209 Marchf3 Kif18b Ybx3 Niban1 Clspn mt-Cytb Ifih1 Eps8l1 Cdkn2c Art2b Tbx21 Topbp1 Mcm3 Phactr2 Pml Ptgfrn Ptpn5
Atp6-ps Ccr4 Rln3 Marcksl1 H2ax Pnma8c Slc29a1 Marveld2 Nr4a1 Odc1 Tpt1 Bzw2 Shtn1 Gm29216 Ncapg Trim14 Casp1 Cpe Asap1 Rundc3a Dtx1 Sympk Gm28539 Gm8108 Cyth3
Inpp5b Gdf11 Unc119b Csf1 Maz Sesn2 Ecm1 Raph1 RP24-560O24.2 Tgfb1i1 Ddx43 mt-Co1 Gm28661 Galnt14 Mcm5 Il27ra S100a4 Clip1 Mtbp Inppl1 Nxpe3 Igkc Ceacam15 Runx2 Il17rb
Asb2 Fbxo5 Ccr2 Larp7 Rrm1 Pglyrp1 Rasa1 Pvr Ptprj Itgb3 Ccr5 Slc1a5 Snx9 Plxnd1 Ormdl3 Ccna2 Tmprss13 Ypel2 Sytl2 Rbm17 Dock6 Bmal1 Rps6ka1 Tmem154 Gna15
Adamtsl4 Pde8a Grhl1 Hmgn2 H1f0 Nsd2 Cpd Zfp36l1 Tmem181b-ps Kif4 Qpctl Egr1 Nfatc1 Trim28 4930503L19Rik Itga4 Gm2223 Ptpn7 Prc1 Cdk2 Plagl1 Rorc Gm9821 Kmt5c Gbp2b
St14 Tigit S100a11 mt-Nd1 Rps12-ps9 Nkg7 Malt1 Rpl28-ps1 Sall2 Cybb Cpne8 Pdlim7 Ahr Sesn1 Apba1 Gm2974 Id3 Emsy mt-Nd4l mt-Co3 Msra Mapre2 Farp1 Stmn1 Rpl36a-ps2
Ctss Ces2c Lig1 Kif22 Brpf3 Slc43a1 Rpl28 Nlrx1 Aurkb mt-Nd2 Ptch1 Lamc1 Neo1 Pcyt1b Icos Ercc2 Nab2 Pou2f2 Cdk1 Zfp839 Abcb1a Gsta4 Penk Lclat1 Rnf43
Ddb2 Klrg1 Hif3a Chd7 Meis3 Gm12543 Csprs Llph-ps2 Casp4 Tmem164 Baiap2 Cobll1 Wdr62 Pde2a Hdac9 Gm6637 Oasl1 Col1a2 Creg1 Ptger4 Gm14519 Gimap7 Hjurp Nrn1 Ptpn11

Down-regulated or lower (250):
1600014C10Rik, Abca5, Abca8b, Acaa2, Acadm, Actr3b, Acvr1c, Adpgk, Ahcyl2, Als2cl, Ankrd50, Ankrd55, Atp1a1, Axl, B4galt1, B4galt4, Baiap3, BC025920, Bcl2a1d, Bclaf3, Birc3, Bmp7, Btla, Cables1, Cacna1b,
Cacna1i, Cbr3, Ccdc102a, Cd200, Cd300lb, Cdc25b, Cdk6, Cdkn2d, Ceacam16, Cenpb, Cep97, Cfap20dc, Cfap53, Chst11, Chst3, Clpx, Cnr1, Col11a2, Cpne5, Cpne7, Cracd, Ctsw, Cttn, Cxxc1, Cyp2s1,
Dclk2, Ddr1, Ddt, Ddx3x, Dgkd, Dhx34, Dnah8, Dnajb6, Dnajc15, Dnase1l3, Dock9, Dop1b, Drc1, Epc1, Epcam, Etfbkmt, Fam241a, Fchsd2, Fhip1a, Fntb, Fsd1l, Furin, Galnt10, Gfra1, Glipr2,
Glt28d2, Gm12185, Gm12481, Gm12783, Gm13081, Gm14125, Gm14296, Gm21909, Gm29603, Gm3052, Gm37240, Gm44245, Gm4956, Gm5380, Gm5590, Gnpda1, Golm1, Gpaa1, Gpr45, Gpr68, Gramd2b, Gstp1, Gstp2, Gstt1, Gstt2,
Gvin-ps4, H2-Ob, Hcst, Hdac4, Hopx, Hsdl1, Hvcn1, Icosl, Igsf23, Irag2, Itpripl2, Jaml, Jmy, Kcnf1, Kcnip2, Kcnj15, Klhl6, Klrb1c, Krt83, Lama5, Ly6d, Lysmd2, Lyst, M1ap, Man1a,
Map3k8, Mbd1, Mbnl3, Mindy3, Morc3, Mthfd2, Myo5b, Myo6, Mypop, Nars2, Ncf1, Ncoa7, Neurl3, Nin, Npas1, Nt5dc3, Oplah, Osbpl3, Otud1, Pde1c, Peli1, Pgap1, Pgpep1l, Pim1, Pld4,
Plek, Plin3, Pnp, Pou6f1, Ppp1cb, Pramel12, Prnp, Qprt, Rabggtb, Ramp3, Rap2a, Rbm38, Rbpms, Rcan3, Resf1, Rgs9, Rnf122, Rnf152, Rnf166, RP23-179K7.3, RP23-385G14.1, Rps15a-ps6, Rps15a-ps7, Rras2, Rtp3,
Ryr2, Sae1, Saraf, Sec14l2, Sema4d, Sema4f, Setdb1, Sfi1, Sh3bgrl2, Sh3pxd2b, Sh3rf1, Sipa1l2, Six5, Skil, Slc1a4, Slc41a3, Slc6a6, Slfn10, Smpd5, Snai3, Snx27, Snx4, Spats2, Spo11, Spock2,
Src, Srek1ip1, Sspo, Stag3, Stc2, Sytl3, Tasp1, Tbc1d16, Tdrd9, Tesc, Tmem72, Tmie, Treml2, Trgc1, Trgc2, Trgc4, Trim24, Trim43a, Trim43c, Tspan9, Tspoap1, Ttc39b, Txk, Ubac2, Ubxn11,
Upk1b, Usp18, Vmn1r65, Vmn2r96, Vps54, Wdr59, Wfdc2, Xxylt1, Yes1, Zbtb38, Zc3hav1l, Zdhhc20, Zfand6, Zfp1002, Zfp1004, Zfp1005, Zfp268, Zfp345, Zfp433, Zfp52, Zfp53, Zfp937, Zfp948, Zfp950, Zfp992

Study: GSE105128
